Genes Up-Regulated In CAG Length-Dependent Genes In 6 Mon Mouse Cortex PMID26900923
Homo sapiens, Enrichr library HDSigDB Human 2021

Study: PMID:26900923
Set type: gene signatures collected for Huntington's disease research
Resource: https://www.hdinhd.org/

Genes (775):
AARS2, ABCA2, ABCA7, ABCA8, ABCB8, ABCD4, ABCG4, ABHD14B, ABL1, ACADM, ACADS, ACADVL, ACOT1, ACOT2, ACOT7, ACP6, ACTL6B, ACY3, ADAM15, ADAMTS10, ADAMTS2, ADAMTS20, ADAMTSL4, ADCK5, ADGRG2,
ADGRL2, AFMID, AGAP1, AIF1, AIM2, AIRE, AKAP8L, AKT1, ALDH3A2, ALOXE3, ANAPC2, ANAPC5, ANKRD24, ANKRD27, ANLN, ANTKMT, ANXA5, ANXA9, AP3B2, APBB1IP, APEH, APOD, APOL1, APOL2, APOL3,
APOL4, ARHGAP23, ARHGAP24, ARHGDIA, ARHGDIG, ARHGEF1, ARHGEF10, ARL10, ARL5C, ARMCX5-GPRASP2, ARNT, ARRDC1, ARSA, ARSB, ASCC2, ASH2L, ASL, ATAD2B, ATAT1, ATG16L2, ATG2A, ATG9A, ATG9B, ATP10D, ATP11A,
ATP13A1, ATXN2L, B3GAT1, BCL2A1, BEAN1, BEGAIN, BHLHE22, BICRA, BIN2, BLOC1S3, BNIP2, BRCA1, BRF1, C1QA, C1QC, CALCOCO1, CAMSAP3, CAPN3, CARD19, CARHSP1, CARMIL3, CARNS1, CARS2, CASKIN2, CATSPER3,
CBX4, CBX7, CC2D1A, CCDC13, CCDC22, CCDC71, CCNL2, CCT8L1P, CCT8L2, CD37, CD82, CDC42BPB, CDC42EP1, CDH2, CDH20, CDK10, CELF4, CELSR3, CENPB, CENPT, CEP131, CEP250, CEROX1, CFAP410, CGN,
CGREF1, CHD3, CHD5, CHDH, CHUK, CILK1, CLASRP, CLCN7, CLDN14, CLEC5A, CLIC5, CMC4, CMTM3, CNNM3, CNOT10, CNTN2, CNTN6, COBLL1, COL11A1, COL12A1, COL16A1, COL28A1, COL2A1, COL4A2, COL5A3,
COL6A2, COLGALT1, COMMD7, COQ6, CORO1B, CORO7, CPOX, CPT1C, CRACD, CREBZF, CRTC1, CRYBB1, CRYZL2P, CSF1R, CSF2RA, CTNNA1, CTSF, CTSS, CTXN2, CUEDC1, CUL7, CX3CR1, CYP27A1, CYP2J2, CYTH1,
CYTH4, CZIB, DANCR, DCLK2, DDC, DDX39B, DDX5, DENND1A, DENND6B, DGAT1, DGKA, DHRS1, DHX57, DIP2A, DIXDC1, DLG5, DMAP1, DMGDH, DMRT2, DMWD, DOCK6, DOCK9, DPYD, DPYSL4, DSEL,
DTWD2, DTX3, DUS2, DUS3L, DUSP15, DVL1, DVL1P1, DYNC1I2, DZIP1, E2F2, EBF4, EBPL, ECE2, ECH1, ECHDC2, EDA2R, EEF2, EEFSEC, EFCAB15P, EFCAB5, EHMT2, ELAVL3, EMC9, EMID1, EMILIN2,
EML1, ENKUR, ENPP6, ERGIC3, ERI2, EVI2A, EVI5L, EWSR1, EXD2, EXOC7, EXOSC10, FAAH, FAH, FAHD2A, FAHD2B, FAM124A, FAM149B1, FAM193B, FAM219B, FAM234A, FAM3A, FANCC, FANCG, FBF1, FBL,
FBXL6, FBXO22, FBXO41, FCGR1A, FCGR1BP, FCGRT, FEZ2, FGF1, FGF10, FHL1, FIBP, FIRRE, FKBP14, FKBP15, FLII, FLOT1, FLOT2, FLT3LG, FMO1, FOLH1, FOLH1B, FOXO4, FRMD4B, FSD1, FUS,
FUT2, FUT2BP, FUZ, FYCO1, G6PC3, GALNT11, GALNT4, GALNT6, GALT, GAS5, GCDH, GDF10, GEMIN7, GGA1, GJB1, GJC2, GMPPA, GNA15, GNAI2, GNG10, GNG11, GNG12, GNG8, GOLGA1, GPAA1,
GPC5, GPD2, GPI, GPR137, GPRASP2, GRB14, GRK4, GRK6, GRN, GSTM4, GSTT1, GTF2I, GTF3C1, GTF3C2, GTF3C5, GUF1, GUK1, H2AC4, H2AC8, H2AJ, HADHA, HAGHL, HARS2, HCLS1, HCN3,
HEXB, HHIP, HIP1R, HK1, HNRNPM, HNRNPUL1, HOOK2, HPGD, HSF1, HTRA2, HTRA3, IAH1, IL12RB1, IL17RB, IL7R, INAVA, ING4, INTS1, INTS4, IP6K1, IRF7, IRGM, ITGA8, ITGAM, ITGB4,
IZUMO4, KCP, KEAP1, KIF1A, KISS1R, KLC4, KLHL17, KLHL4, KLHL5, KNDC1, KPTN, KRABD3, L1CAM, L3MBTL3, LAD1, LAPTM5, LCP1, LEFTY1, LEFTY2, LENG8, LETM2, LGALS8, LIMK2, LIPE, LIPT2,
LONP1, LPCAT2, LRRC42, LRRC45, LRRC57, LRRN1, LRWD1, LTBP4, LUC7L, MACROD1, MAF1, MAG, MAN1B1, MAN2C1, MAP3K4, MAP4K1, MAP4K2, MAP4K4, MAPK3, MAPK8IP2, MARCHF2, MARCHF8, MARCKS, MAST1, MATK,
MED12, MED13L, MED16, MED24, MEGF8, METTL26, MFN1, MGAT1, MIB2, MIEF2, MIF4GD, MIGA2, MINDY1, MLST8, MORN4, MOV10, MPEG1, MPND, MRGPRE, MRPS10, MSANTD2, MSRB2, MSTO1, MTA3, MTCP1,
MTURN, MUS81, MYD88, MYL6B, N4BP2L1, NACAD, NAGK, NCAM1, NDE1, NDST3, NEMP2, NENF, NEO1, NEU4, NEURL1, NEURL4, NFE2L3, NFYA, NHEJ1, NIPAL3, NISCH, NKAP, NKX2-8, NMBR, NOD1,
NOP14, NOTUM, NPR2, NR1H2, NRBP2, NRL, NT5C, NTHL1, NTSR1, NUDT13, NUDT17, NUMA1, NUP93, NYAP1, OCEL1, OLIG1, OLIG2, ONECUT2, OSBPL5, OTUD7B, P2RX7, P2RY13, P4HA3, PABPN1, PACS2,
PAFAH1B3, PALD1, PALM, PANK4, PANX2, PAPSS1, PARP12, PARP4, PAXIP1, PCBP4, PCCB, PCDH10, PCDH11X, PCDH11Y, PCDH17, PCDH8, PCDHGA9, PCED1A, PCK2, PCYT1B, PDE3B, PDPN, PDZD7, PDZRN4, PEX6,
PFAS, PHC1, PHF1, PHF21A, PIGO, PIK3CD, PITPNM1, PKD1L3, PKD2, PKN1, PKN3, PLD1, PLD2, PLD4, PLEKHB1, PLEKHG1, PLEKHM2, PLPP2, PLPPR3, PLSCR3, PLXNA3, PLXNB3, PNMA3, PNPLA6, POC1B-GALNT4,
POFUT1, POLR2A, POLR2M, POLR3A, POMT1, PON2, PPOX, PPP1R14A, PPP2R3A, PRDM8, PRKCQ, PRKN, PRPF40B, PRRC2A, PRRG1, PSAT1, PSMD3, PTPA, PTPDC1, PTS, PXN, QARS1, QSOX1, RAB24, RAB9B,
RACGAP1, RACK1, RADIL, RAG1, RASAL1, RBL2, RBM28, RBM5, RDM1, RDX, REXO1, RFX1, RGL2, RGS13, RGSL1, RHBDD3, RIC8A, RIMKLB, RNASE4, RNF112, RNF123, RNF135, RNF151, RNF215, RNF43,
RNGTT, RNPEP, RPL31, RPL37, RPL39, RPL8, RPLP2, RPRM, RPS15, RPS20, RPS26, RPS26P11, RPS5, RPS6KB2, RPUSD3, RSRP1, RSU1, RTN2, RUFY1, S100A13, S100B, SAFB2, SAMD14, SAMHD1, SAMM50,
SAP30L, SAT2, SBF2, SCAP, SCAPER, SCART1, SCML4, SCN3B, SCRIB, SCTR, SDCCAG8, SEC61A2, SELENON, SELPLG, SEMA6C, SERPINA3, SERPINB6, SFMBT2, SFRP1, SGCB, SGK2, SHARPIN, SHROOM1, SIRT2, SIRT7,
SKAP2, SLC13A1, SLC17A5, SLC18B1, SLC25A27, SLC26A11, SLC27A1, SLC2A5, SLC34A3, SLC44A2, SLC45A3, SLC4A3, SLC6A15, SLC75A1, SLIT1, SLITRK5, SLITRK6, SMARCA1, SMC2, SMIM10, SMIM10L1, SMIM10L2A, SMIM10L2B, SNAPIN, SND1,
SNRNP70, SNX11, SNX15, SNX22, SNX32, SPART, SPATA32, SPG7, SPIRE2, SPR, SREBF1, SRGAP2, SRRT, SRSF11, SRSF5, SRSF6, SSPOP, SSR4, SSTR1, ST6GALNAC6, STAT1, STAT6, STK16, STK38, STX16,
SUGP1, SUGP2, SYNC, TACC2, TAF15, TATDN3, TBC1D9B, TBKBP1, TCEA2, TCF12, TCTN3, TEDC1, TEKTL1, TELO2, TEX52, TFAP2D, TFR2, TGFB2, TIA1, TJP2, TLN1, TMC3, TMC6, TMCC2, TMCC3,
TMED1, TMEM119, TMEM131L, TMEM144, TMEM150A, TMEM177, TMEM200C, TMEM278, TMEM80, TMPRSS5, TMTC2, TNIP2, TNNI1, TNS3, TOMM40L, TONSL, TPRG1L, TRAPPC14, TREM2, TRMU, TRPC2, TSC2, TUBB, TUBD1, TXNRD2,
TYK2, UBA7, UCKL1, UIMC1, UNC93B1, UROS, USP11, USP30, USP48, VARS2, VAV3, VILL, VIM, VMAC, VPS35L, VPS8, VWA5B2, WDR13, WDR59, WDR83, WDSUB1, WIZ, WNT3, WRNIP1, WSB1,
WT1, XAF1, YPEL1, ZC3H7B, ZCCHC12, ZCCHC18, ZCCHC24, ZCCHC7, ZDHHC1, ZDHHC14, ZER1, ZFAS1, ZFP57, ZFR2, ZGPAT, ZMYND11, ZNF207, ZNF341, ZNF462, ZNF488, ZNF513, ZNF524, ZNF689, ZNF692, ZNF76
